Gene set: CPC006 JHUEM2 6H-BRD-K49371609-0.09
Species: Homo sapiens
Database: Enrichr library LINCS L1000 Chem Pert
Set type: genes differentially expressed after treatment with a drug or compound
Resource: https://clue.io/

Up-regulated or higher (102):
- AAK1 (AP2 associated kinase 1)
- ACADL (acyl-CoA dehydrogenase long chain)
- ACOX1 (acyl-CoA oxidase 1)
- ADCK2 (aarF domain containing kinase 2)
- ADD3 (adducin 3)
- AICDA (activation induced cytidine deaminase)
- AKAP13 (A-kinase anchoring protein 13)
- ALG12 (ALG12 alpha-1,6-mannosyltransferase)
- ALG8 (ALG8 alpha-1,3-glucosyltransferase)
- ARHGAP19 (Rho GTPase activating protein 19)
- ARHGAP35 (Rho GTPase activating protein 35)
- ARL6IP4 (ARF like GTPase 6 interacting protein 4)
- ASMT (acetylserotonin O-methyltransferase)
- ATP2A3 (ATPase sarcoplasmic/endoplasmic reticulum Ca2+ transporting 3)
- ATP2B3 (ATPase plasma membrane Ca2+ transporting 3)
- ATP6V0C (ATPase H+ transporting V0 subunit c)
- ATXN1 (ataxin 1)
- ATXN2L (ataxin 2 like)
- BICD2 (BICD cargo adaptor 2)
- BIN3 (bridging integrator 3)
- BTBD3 (BTB domain containing 3)
- CAD (carbamoyl-phosphate synthetase 2, aspartate transcarbamylase, and dihydroorotase)
- CDC42EP4 (CDC42 effector protein 4)
- CEP72 (centrosomal protein 72)
- CGA (glycoprotein hormones, alpha polypeptide)
- CMAS (cytidine monophosphate N-acetylneuraminic acid synthetase)
- COCH (cochlin)
- COMMD8 (COMM domain containing 8)
- COPS7B (COP9 signalosome subunit 7B)
- CTBP2 (C-terminal binding protein 2)
- DCAF11 (DDB1 and CUL4 associated factor 11)
- DPT (dermatopontin)
- ECE2 (endothelin converting enzyme 2)
- ECPAS (Ecm29 proteasome adaptor and scaffold)
- ELOC (elongin C)
- EPS8L2 (EPS8 signaling adaptor L2)
- FFAR2 (free fatty acid receptor 2)
- GPR37 (G protein-coupled receptor 37)
- HNRNPA3 (heterogeneous nuclear ribonucleoprotein A3)
- HUNK (hormonally up-regulated Neu-associated kinase)
- HUS1 (HUS1 checkpoint clamp component)
- ICAM2 (intercellular adhesion molecule 2)
- ID4 (inhibitor of DNA binding 4)
- IDH3A (isocitrate dehydrogenase (NAD(+)) 3 catalytic subunit alpha)
- IFT81 (intraflagellar transport 81)
- IGHM (immunoglobulin heavy constant mu)
- IL17RC (interleukin 17 receptor C)
- IL22RA1 (interleukin 22 receptor subunit alpha 1)
- ITM2B (integral membrane protein 2B)
- KAZALD1 (Kazal type serine peptidase inhibitor domain 1)
- KCND3 (potassium voltage-gated channel subfamily D member 3)
- KCNJ16 (potassium inwardly rectifying channel subfamily J member 16)
- KDM4C (lysine demethylase 4C)
- KIF18B (kinesin family member 18B)
- KLHL20 (kelch like family member 20)
- KLK8 (kallikrein related peptidase 8)
- KRT31 (keratin 31)
- LLPH (LLP homolog, long-term synaptic facilitation factor)
- LOC1720
- LOXL2 (lysyl oxidase like 2)
- LRBA (LPS responsive beige-like anchor protein)
- MAB21L1 (mab-21 like 1)
- MAPKBP1 (mitogen-activated protein kinase binding protein 1)
- METTL4 (methyltransferase 4, N6-adenosine)
- MPP3 (MAGUK p55 scaffold protein 3)
- MTCL1 (microtubule crosslinking factor 1)
- NALF2 (NALCN channel auxiliary factor 2)
- NEU2 (neuraminidase 2)
- NOX4 (NADPH oxidase 4)
- NR3C1 (nuclear receptor subfamily 3 group C member 1)
- NR3C2 (nuclear receptor subfamily 3 group C member 2)
- NTRK2 (neurotrophic receptor tyrosine kinase 2)
- OR7A5 (olfactory receptor family 7 subfamily A member 5)
- P2RY14 (purinergic receptor P2Y14)
- P2RY2 (purinergic receptor P2Y2)
- PDE4DIP (phosphodiesterase 4D interacting protein)
- PGGT1B (protein geranylgeranyltransferase type I subunit beta)
- PLEKHH3 (pleckstrin homology, MyTH4 and FERM domain containing H3)
- PLK1 (polo like kinase 1)
- POU3F2 (POU class 3 homeobox 2)
- PPFIBP2 (PPFIB scaffold protein 2)
- PRPF18 (pre-mRNA processing factor 18)
- PYY (peptide YY)
- RAB27A (RAB27A, member RAS oncogene family)
- RALBP1 (ralA binding protein 1)
- RBCK1 (RANBP2-type and C3HC4-type zinc finger containing 1)
- RBFOX1 (RNA binding fox-1 homolog 1)
- RPAP1 (RNA polymerase II associated protein 1)
- RPL4 (ribosomal protein L4)
- RUVBL1 (RuvB like AAA ATPase 1)
- SIGLEC8 (sialic acid binding Ig like lectin 8)
- SNX3 (sorting nexin 3)
- TBC1D1 (TBC1 domain family member 1)
- TCF12 (transcription factor 12)
- THRA (thyroid hormone receptor alpha)
- TWF2 (twinfilin actin binding protein 2)
- UCP3 (uncoupling protein 3)
- ULK2 (unc-51 like autophagy activating kinase 2)
- XK (X-linked Kx blood group antigen, Kell and VPS13A binding protein)
- ZNF821 (zinc finger protein 821)
- ZNF83 (zinc finger protein 83)
- ZWINT (ZW10 interacting kinetochore protein)

Down-regulated or lower (65):
- PSIP1 (PC4 and SRSF1 interacting protein 1)
- APBA1 (amyloid beta precursor protein binding family A member 1)
- GATA3 (GATA binding protein 3)
- COPS8 (COP9 signalosome subunit 8)
- EIF5 (eukaryotic translation initiation factor 5)
- C1orf35 (chromosome 1 open reading frame 35)
- CHI3L1 (chitinase 3 like 1)
- CORO1A (coronin 1A)
- TXNRD1 (thioredoxin reductase 1)
- PI3 (peptidase inhibitor 3)
- BECN1 (beclin 1)
- AOX1 (aldehyde oxidase 1)
- ARL4C (ARF like GTPase 4C)
- PRR5 (proline rich 5)
- SNHG20 (small nucleolar RNA host gene 20)
- ICAM3 (intercellular adhesion molecule 3)
- CREBL2 (cAMP responsive element binding protein like 2)
- BNC2 (basonuclin zinc finger protein 2)
- ARID1A (AT-rich interaction domain 1A)
- IL16 (interleukin 16)
- DMAC2L (distal membrane arm assembly component 2 like)
- ALMS1 (ALMS1 centrosome and basal body associated protein)
- EXOG (exo/endonuclease G)
- CAPRIN1 (cell cycle associated protein 1)
- ZNHIT2 (zinc finger HIT-type containing 2)
- ZNHIT6 (zinc finger HIT-type containing 6)
- IGHM (immunoglobulin heavy constant mu)
- CENPC (centromere protein C)
- IFNA2 (interferon alpha 2)
- HTATSF1 (HIV-1 Tat specific factor 1)
- CRBN (cereblon)
- EML3 (EMAP like 3)
- DAXX (death domain associated protein)
- QTGAL (queuosine-tRNA galactosyltransferase)
- FGFR1 (fibroblast growth factor receptor 1)
- PTK2B (protein tyrosine kinase 2 beta)
- ATP8B4 (ATPase phospholipid transporting 8B4 (putative))
- FOXO4 (forkhead box O4)
- DENR (density regulated re-initiation and release factor)
- YWHAE (tyrosine 3-monooxygenase/tryptophan 5-monooxygenase activation protein epsilon)
- ATP2C1 (ATPase secretory pathway Ca2+ transporting 1)
- GLP2R (glucagon like peptide 2 receptor)
- ARHGAP25 (Rho GTPase activating protein 25)
- ABHD2 (abhydrolase domain containing 2, acylglycerol lipase)
- POLD4 (DNA polymerase delta 4, accessory subunit)
- B3GALT1 (beta-1,3-galactosyltransferase 1)
- OPLAH (5-oxoprolinase, ATP-hydrolysing)
- ZNF783 (zinc finger protein 783)
- MAMLD1 (mastermind like domain containing 1)
- AGK (acylglycerol kinase)
- C6orf62 (chromosome 6 open reading frame 62)
- PRR7 (proline rich 7, synaptic)
- CARMIL1 (capping protein regulator and myosin 1 linker 1)
- TERF2IP (TERF2 interacting protein)
- BCAT2 (branched chain amino acid transaminase 2)
- FUT3 (fucosyltransferase 3 (Lewis blood group))
- ADRA1A (adrenoceptor alpha 1A)
- ANKRD36BP2 (ankyrin repeat domain 36B pseudogene 2)
- SMC1A (structural maintenance of chromosomes 1A)
- BBS4 (Bardet-Biedl syndrome 4)
- CSTF2T (cleavage stimulation factor subunit 2 tau variant)
- CSN1S1 (casein alpha s1)
- C11orf24 (chromosome 11 open reading frame 24)
- GAB1 (GRB2 associated binding protein 1)
- ARPP19 (cAMP regulated phosphoprotein 19)
